Organism: Homo sapiens
Source: Harmonizome dataset Tahoe Therapeutics Tahoe 100M Perturbation Atlas
Set type: drug perturbation
Association: gene-drug perturbation associations by differential expression of gene following drug perturbation
Measurement: gene expression by RNA-seq

Increased expression (100):
AKAP12, MYH9, BASP1, HSP90B1, PABPC1, KDM3A, OS9, HIF1A, MAP4K4, EIF1, ARHGAP5, APP, TMSB4X, HSP90AB1, RIOK3, SIPA1L1, ITGB1, MINDY2, GLCCI1, HNRNPA1, NTN4, KYNU, SOD2, RAI14, NAMPT,
PALM2AKAP2, ATP13A3, RPL3, DSCAM, ADM, B2M, STC1, CTNND1, SMAD3, SFTPA2, PGK1, PTMA, CSGALNACT1, COXFA4L3, PPP1R15A, CPNE1, CAMK2D, PJA2, PCBP2, KDM2A, RAB8B, CANX, RNF24, P4HA1, ABCA1,
AKAP13, UBE2H, TNIP1, MAP2K1, MKLN1, COPA, CALR, GFPT2, OPTN, ENO1, ITGA2, BMAL2, KSR1, ECE1, PRRC2C, TTC3, HNRNPU, CALU, HSPD1, NHS, EIF4H, DYNC1H1, APLP2, MIB1, RERE,
SSH2, MACF1, LAMC1, CSDE1, NFAT5, PTP4A2, GOLGA3, RAB1A, HIPK2, PDLIM5, EIF3B, HNRNPH1, YWHAZ, SRRM2, TBC1D8, IQGAP1, KTN1, ELP2, NFE2L1, SLC44A1, SPAG9, STAT3, HILPDA, ZEB2, ZBTB38

Decreased expression (100):
- GPRC5A (G protein-coupled receptor class C group 5 member A)
- SDK1 (sidekick cell adhesion molecule 1)
- NDRG1 (N-myc downstream regulated 1)
- CDH13 (cadherin 13)
- FTH1 (ferritin heavy chain 1)
- RBMS3 (RNA binding motif single stranded interacting protein 3)
- GAPDH (glyceraldehyde-3-phosphate dehydrogenase)
- EFNA5 (ephrin A5)
- PHLDA1 (pleckstrin homology like domain family A member 1)
- FNDC3B (fibronectin type III domain containing 3B)
- AGAP1 (ArfGAP with GTPase domain, ankyrin repeat and PH domain 1)
- GRB10 (growth factor receptor bound protein 10)
- DLG1 (discs large MAGUK scaffold protein 1)
- PDE4D (phosphodiesterase 4D)
- MEF2A (myocyte enhancer factor 2A)
- HMGA1 (high mobility group AT-hook 1)
- GBE1 (1,4-alpha-glucan branching enzyme 1)
- RAD51B (RAD51 paralog B)
- ITPR1 (inositol 1,4,5-trisphosphate receptor type 1)
- HMGA2 (high mobility group AT-hook 2)
- LOX (lysyl oxidase)
- USP34 (ubiquitin specific peptidase 34)
- P4HB (prolyl 4-hydroxylase subunit beta)
- GALNT18 (polypeptide N-acetylgalactosaminyltransferase 18)
- ERO1A (endoplasmic reticulum oxidoreductase 1 alpha)
- KCNMA1 (potassium calcium-activated channel subfamily M alpha 1)
- MAGI2 (membrane associated guanylate kinase, WW and PDZ domain containing 2)
- GPC6 (glypican 6)
- TMEM165 (transmembrane protein 165)
- MAML3 (mastermind like transcriptional coactivator 3)
- CXCL8 (C-X-C motif chemokine ligand 8)
- TNNC1 (troponin C1, slow skeletal and cardiac type)
- GNGT1 (G protein subunit gamma transducin 1)
- NHSL1 (NHS like 1)
- POTEF (POTE ankyrin domain family member F)
- MRPS6 (mitochondrial ribosomal protein S6)
- ZNF804A (zinc finger protein 804A)
- RPL9 (ribosomal protein L9)
- RBM39 (RNA binding motif protein 39)
- NBAS (NBAS subunit of NRZ tethering complex)
- CDCP1 (CUB domain containing protein 1)
- CAMK1D (calcium/calmodulin dependent protein kinase ID)
- CHD1L (chromodomain helicase DNA binding protein 1 like)
- DTNA (dystrobrevin alpha)
- PRELID2 (PRELI domain containing 2)
- DCBLD2 (discoidin, CUB and LCCL domain containing 2)
- IMMP2L (inner mitochondrial membrane peptidase subunit 2)
- NFKBIZ (NFKB inhibitor zeta)
- LRMDA (leucine rich melanocyte differentiation associated)
- RAP1B (RAP1B, member of RAS oncogene family)
- DDIT3 (DNA damage inducible transcript 3)
- BIRC6 (baculoviral IAP repeat containing 6)
- IFI44L (interferon induced protein 44 like)
- SERPINE1 (serpin family E member 1)
- MTHFD1L (methylenetetrahydrofolate dehydrogenase (NADP+ dependent) 1 like)
- FBXL13 (F-box and leucine rich repeat protein 13)
- CACNB4 (calcium voltage-gated channel auxiliary subunit beta 4)
- TENT4A (terminal nucleotidyltransferase 4A)
- SLC43A3 (solute carrier family 43 member 3)
- FHIP1A (FHF complex subunit HOOK interacting protein 1A)
- LRRC49 (leucine rich repeat containing 49)
- PTPN14 (protein tyrosine phosphatase non-receptor type 14)
- APBB2 (amyloid beta precursor protein binding family B member 2)
- CD109 (CD109 molecule)
- UBE2E2 (ubiquitin conjugating enzyme E2 E2)
- KCTD16 (potassium channel tetramerization domain containing 16)
- PTPRR (protein tyrosine phosphatase receptor type R)
- BHLHE40 (basic helix-loop-helix family member e40)
- DNER (delta/notch like EGF repeat containing)
- RPL28 (ribosomal protein L28)
- TAS2R14 (taste 2 receptor member 14)
- CFAP20DC (CFAP20 domain containing)
- MARCHF3 (membrane associated ring-CH-type finger 3)
- NGLY1 (N-glycanase 1)
- VEGFA (vascular endothelial growth factor A)
- CA12 (carbonic anhydrase 12)
- CCDC91 (coiled-coil domain containing 91)
- SLC41A2 (solute carrier family 41 member 2)
- PTPRB (protein tyrosine phosphatase receptor type B)
- RPL35A (ribosomal protein L35a)
- RPS6 (ribosomal protein S6)
- GLS2 (glutaminase 2)
- OXR1 (oxidation resistance 1)
- PTK2 (protein tyrosine kinase 2)
- ANXA2 (annexin A2)
- HDAC4 (histone deacetylase 4)
- CCSER1 (coiled-coil serine rich protein 1)
- CREB5 (cAMP responsive element binding protein 5)
- HDAC9 (histone deacetylase 9)
- SMYD3 (SET and MYND domain containing 3)
- RARB (retinoic acid receptor beta)
- SLC7A5 (solute carrier family 7 member 5)
- BTG1 (BTG anti-proliferation factor 1)
- MON2 (MON2 regulator of endosome-to-Golgi trafficking)
- PTEN (phosphatase and tensin homolog)
- LOXL2 (lysyl oxidase like 2)
- TFPI (tissue factor pathway inhibitor)
- RPTOR (regulatory associated protein of MTOR complex 1)
- WWOX (WW domain containing oxidoreductase)
- NAV2 (neuron navigator 2)

Gene list: Uridine_NCI-H1792
Uridine perturbation in NCI-H1792 cell line (Tahoe Therapeutics)
